BRD-U51024685_HG-6-64-01_HME1_24_h_0.04_um
Homo sapiens, Harmonizome dataset LINCS L1000 CMAP Signatures of Differentially Expressed Genes for Small Molecules

Set type: small molecule perturbation
Association: gene-small molecule associations by differential expression of gene following small molecule perturbation
Measurement: gene expression by L1000 assay

Increased expression (97):
SLC7A1 DHRS7 GADD45A EIF4EBP1 ACTN1 ARG2 SLC1A4 RELB CTSB STC2 SLC38A1 ANXA3 MAP1B SLC7A11 PENK 1060P11.3 LITAF NUPR1 CEMIP VEGFA JAG1 BNIP3L PALLD PSPH PYCR1
LARP6 GARS1 MME TM2D1 PCK2 TRIB3 SHMT2 DEGS1 IGF2BP2 PHGDH NCK2 XPOT SPOCK1 SARS1 PSAT1 CLDN3 NDRG1 ATF4 SNHG32 PHLDA2 IGFBP2 ALDH2 PCP4 PLCB1 FXYD2
IFRD1 MYO6 AREG ALOX5AP NIBAN1 ADAM9 CCNB1IP1 SLC1A5 G0S2 LAMA3 CSRP1 DRAM1 LAMB3 GLRX YARS1 CLDN4 MTHFD2 EMX2 TNFRSF10B IFI6 CARS1 CSTA EMP1 CD24 ALOX5
EPRS1 AARS1 FAM171A1 PMAIP1 IGF2R LGR5 MARS1 IARS1 GPR137B ASNS SEL1L3 RNF144A CBS FYN APOD PRNP CD55 STK39 HERPUD1 CXCR4 TGFBI GDF15

Decreased expression (68):
- ADH1B (alcohol dehydrogenase 1B (class I), beta polypeptide)
- AKR1B10 (aldo-keto reductase family 1 member B10)
- ALDH1A1 (aldehyde dehydrogenase 1 family member A1)
- AQP3 (aquaporin 3 (Gill blood group))
- AURKA (aurora kinase A)
- BIRC5 (baculoviral IAP repeat containing 5)
- BTN3A2 (butyrophilin subfamily 3 member A2)
- C3 (complement C3)
- CALR (calreticulin)
- CCL19 (C-C motif chemokine ligand 19)
- CCNA2 (cyclin A2)
- CCNF (cyclin F)
- CDC20 (cell division cycle 20)
- CDKN3 (cyclin dependent kinase inhibitor 3)
- CGA (glycoprotein hormones, alpha polypeptide)
- CKS2 (CDC28 protein kinase regulatory subunit 2)
- CLEC2B (C-type lectin domain family 2 member B)
- CLU (clusterin)
- COL1A1 (collagen type I alpha 1 chain)
- COL1A2 (collagen type I alpha 2 chain)
- CRELD2 (CRELD disulfide isomerase 2)
- DHCR24 (24-dehydrocholesterol reductase)
- DHCR7 (7-dehydrocholesterol reductase)
- DLGAP5 (DLG associated protein 5)
- EBP (EBP cholestenol delta-isomerase)
- FABP7 (fatty acid binding protein 7)
- FASN (fatty acid synthase)
- FDFT1 (farnesyl-diphosphate farnesyltransferase 1)
- FGFR3 (fibroblast growth factor receptor 3)
- FGG (fibrinogen gamma chain)
- GAL (galanin and GMAP prepropeptide)
- GBP1 (guanylate binding protein 1)
- GNAS (GNAS complex locus)
- GTSE1 (G2 and S-phase expressed 1)
- HMGB3 (high mobility group box 3)
- HMGCS1 (3-hydroxy-3-methylglutaryl-CoA synthase 1)
- HP (haptoglobin)
- HPGD (15-hydroxyprostaglandin dehydrogenase)
- HSP90B1 (heat shock protein 90 beta family member 1)
- HSPB1 (heat shock protein family B (small) member 1)
- ID1 (inhibitor of DNA binding 1)
- IDI1 (isopentenyl-diphosphate delta isomerase 1)
- IGFBP4 (insulin like growth factor binding protein 4)
- INSIG1 (insulin induced gene 1)
- KIF20A (kinesin family member 20A)
- KPNA2 (karyopherin subunit alpha 2)
- KRT19 (keratin 19)
- LDLR (low density lipoprotein receptor)
- LIN28A (lin-28 RNA binding posttranscriptional regulator A)
- MAGEA1 (MAGE family member A1)
- MAGEA12 (MAGE family member A12)
- MAGEA3 (MAGE family member A3)
- MAGEA6 (MAGE family member A6)
- MAP7 (microtubule associated protein 7)
- MSMO1 (methylsterol monooxygenase 1)
- NNMT (nicotinamide N-methyltransferase)
- PAK6 (p21 (RAC1) activated kinase 6)
- PBX1 (PBX homeobox 1)
- PDIA3 (protein disulfide isomerase family A member 3)
- PEG3 (paternally expressed 3)
- PTPRZ1 (protein tyrosine phosphatase receptor type Z1)
- PTTG1 (PTTG1 regulator of sister chromatid separation, securin)
- QDPR (quinoid dihydropteridine reductase)
- SDF2L1 (stromal cell derived factor 2 like 1)
- SUB1 (SUB1 regulator of transcription)
- TMT1A (thiol methyltransferase 1A)
- UBE2S (ubiquitin conjugating enzyme E2 S)
- ZNF165 (zinc finger protein 165)
